Set: Dinaciclib_LS 180
Species: Homo sapiens
Database: Harmonizome dataset Tahoe Therapeutics Tahoe 100M Perturbation Atlas
Description: Dinaciclib perturbation in LS 180 cell line (Tahoe Therapeutics)
Set type: drug perturbation
Association: gene-drug perturbation associations by differential expression of gene following drug perturbation
Measurement: gene expression by RNA-seq

Increased expression (100):
FTH1, YBX1, RPS6, HNRNPA2B1, PABPC1, MUC6, TMSB4X, RPLP2, RPLP1, B2M, RPS12, RPS2, S100A10, POTEF, RPL12, ATP5F1B, EEF2, RPL36, RPL11, EIF2S3, RPL19, RPL21, RPL23, RPL5, RPS29,
RPS19, HLA-A, CALM1, RPS8, FTL, HDGF, ZC3H3, HNRNPH1, MATR3, SERF2, CCND1, RPL34, LYZ, PDIA3, RPL3, TFRC, YWHAE, RPS13, RANBP1, RPS3, GUK1, PNN, FN1, NPM1, IFIT2,
RPS23, RPS4X, SFPQ, ACADVL, YBX3, MAP1LC3B, HSPD1, CALM2, CSDE1, BSG, EEF1G, PLEC, YWHAB, RYR3, ANAPC5, MTHFD2, SET, PTMS, AKAP12, KRT17, PDIA6, APLP2, HMGA1, RPL31, RPS11,
RPS27A, DHFR, KTN1, RAD23B, PSMA7, KRT18, HMGN2, AP2B1, EIF4G2, SF3B2, ANXA1, ACTR2, RPL7, ARGLU1, KPNB1, NUCB2, SUPT5H, COX4I1, MUC2, SDK1, IFI6, POLR2B, SSRP1, FADS2, NUCKS1

Decreased expression (100):
- NPSR1 (neuropeptide S receptor 1)
- ATP1B1 (ATPase Na+/K+ transporting subunit beta 1)
- FAT1 (FAT atypical cadherin 1)
- CD55 (CD55 molecule (Cromer blood group))
- CEMIP (cell migration inducing hyaluronidase 1)
- VCL (vinculin)
- MYO1E (myosin IE)
- GMDS (GDP-mannose 4,6-dehydratase)
- NALF1 (NALCN channel auxiliary factor 1)
- AGAP1 (ArfGAP with GTPase domain, ankyrin repeat and PH domain 1)
- ANTXR2 (ANTXR cell adhesion molecule 2)
- SLC12A2 (solute carrier family 12 member 2)
- SLC7A11 (solute carrier family 7 member 11)
- ALCAM (activated leukocyte cell adhesion molecule)
- EXT1 (exostosin glycosyltransferase 1)
- PTPRK (protein tyrosine phosphatase receptor type K)
- ONECUT3 (one cut homeobox 3)
- PATJ (PATJ crumbs cell polarity complex component)
- FLNB (filamin B)
- SMYD3 (SET and MYND domain containing 3)
- LAMA4 (laminin subunit alpha 4)
- CADPS (calcium dependent secretion activator)
- GRIN2B (glutamate ionotropic receptor NMDA type subunit 2B)
- GREB1L (GREB1 like retinoic acid receptor coactivator)
- SPTBN1 (spectrin beta, non-erythrocytic 1)
- HSPA5 (heat shock protein family A (Hsp70) member 5)
- GPHN (gephyrin)
- PDLIM5 (PDZ and LIM domain 5)
- FHIT (fragile histidine triad diadenosine triphosphatase)
- PRELID2 (PRELI domain containing 2)
- ITGA6 (integrin subunit alpha 6)
- AHNAK (AHNAK nucleoprotein)
- MACF1 (microtubule actin crosslinking factor 1)
- CCSER1 (coiled-coil serine rich protein 1)
- LPP (LIM domain containing preferred translocation partner in lipoma)
- APBB2 (amyloid beta precursor protein binding family B member 2)
- KLF5 (KLF transcription factor 5)
- GPRC5A (G protein-coupled receptor class C group 5 member A)
- PDE4D (phosphodiesterase 4D)
- MAML3 (mastermind like transcriptional coactivator 3)
- SLCO1B3 (solute carrier organic anion transporter family member 1B3)
- PSD3 (pleckstrin and Sec7 domain containing 3)
- MBNL1 (muscleblind like splicing regulator 1)
- IMMP2L (inner mitochondrial membrane peptidase subunit 2)
- PARD3 (par-3 family cell polarity regulator)
- MYO1D (myosin ID)
- MBD5 (methyl-CpG binding domain protein 5)
- ZSWIM6 (zinc finger SWIM-type containing 6)
- POF1B (POF1B actin binding protein)
- ARHGAP26 (Rho GTPase activating protein 26)
- ANKRD17 (ankyrin repeat domain 17)
- RAD51B (RAD51 paralog B)
- FBXW7 (F-box and WD repeat domain containing 7)
- GBE1 (1,4-alpha-glucan branching enzyme 1)
- ARHGAP5 (Rho GTPase activating protein 5)
- LDHA (lactate dehydrogenase A)
- FRMD5 (FERM domain containing 5)
- DLGAP1 (DLG associated protein 1)
- FOXP1 (forkhead box P1)
- TRIM2 (tripartite motif containing 2)
- PITPNC1 (phosphatidylinositol transfer protein cytoplasmic 1)
- ACTG1 (actin gamma 1)
- PARD3B (par-3 family cell polarity regulator beta)
- ARHGAP32 (Rho GTPase activating protein 32)
- ANKRD11 (ankyrin repeat domain 11)
- LRBA (LPS responsive beige-like anchor protein)
- NFIA (nuclear factor I A)
- DENND1A (DENN domain containing 1A)
- ATXN1 (ataxin 1)
- PPARG (peroxisome proliferator activated receptor gamma)
- FOXO1 (forkhead box O1)
- PALLD (palladin, cytoskeletal associated protein)
- SAMD5 (sterile alpha motif domain containing 5)
- DIAPH2 (diaphanous related formin 2)
- TNS4 (tensin 4)
- BIRC6 (baculoviral IAP repeat containing 6)
- CDC42BPA (CDC42 binding protein kinase alpha)
- KDM4C (lysine demethylase 4C)
- NEBL (nebulette)
- BAZ2B (bromodomain adjacent to zinc finger domain 2B)
- MAML2 (mastermind like transcriptional coactivator 2)
- LMO7 (LIM domain 7)
- ZFAND3 (zinc finger AN1-type containing 3)
- TBC1D5 (TBC1 domain family member 5)
- SLC35F3 (solute carrier family 35 member F3)
- ZBTB20 (zinc finger and BTB domain containing 20)
- SH3D19 (SH3 domain containing 19)
- FHL2 (four and a half LIM domains 2)
- ANK3 (ankyrin 3)
- PTPRB (protein tyrosine phosphatase receptor type B)
- EPS8 (EGFR pathway substrate 8, signaling adaptor)
- ASPH (aspartate beta-hydroxylase)
- RAB10 (RAB10, member RAS oncogene family)
- TBC1D22A (TBC1 domain family member 22A)
- TNRC6B (trinucleotide repeat containing adaptor 6B)
- PPP3CA (protein phosphatase 3 catalytic subunit alpha)
- SLCO1B3-SLCO1B7 (SLCO1B3-SLCO1B7 readthrough)
- ITGA2 (integrin subunit alpha 2)
- ITPR2 (inositol 1,4,5-trisphosphate receptor type 2)
- BCKDHB (branched chain keto acid dehydrogenase E1 subunit beta)
